# CRCGN008_HEPG2_24H:N15

Organism: Homo sapiens
Source: Harmonizome dataset Carcinogenome Chemical Perturbation Carcinogenicity Signatures
Set type: small molecule perturbation
Association: gene-small molecule perturbation associations by differential expression of gene following small molecule perturbation
Measurement: gene expression by L1000 assay

fluconazole 5.22 um perturbation at 24 h in HEPG2 (Carcinogenome)

Increased expression (40):
SRC, MYLK, MAPKAPK5, CHMP6, SMIM40, INPP4B, E2F2, NOL3, MLLT11, IDE, XPNPEP1, CCNA1, SNAP25, PRR15L, MAP7, ZNF510, GPATCH8, KIF13B, WDTC1, PPP1R8, POU2F1, KPLCE, SCYL2, CYCS, LCE2B,
TXNL4B, GRIN2C, THEMIS2, LGALSL, DHDDS, TLR4, KRT2, TSHB, PF4, DSG1, RAB25, IBTK, DMTF1, SLC66A2, GTPBP2

Decreased expression (21):
- OXA1L (OXA1L mitochondrial inner membrane insertase)
- CCNB2 (cyclin B2)
- IARS2 (isoleucyl-tRNA synthetase 2, mitochondrial)
- ADI1 (acireductone dioxygenase 1)
- ITGAE (integrin subunit alpha E)
- CCDC86 (coiled-coil domain containing 86)
- DNM1L (dynamin 1L)
- CD320 (CD320 molecule)
- FGFR4 (fibroblast growth factor receptor 4)
- ST6GALNAC2 (ST6 N-acetylgalactosaminide alpha-2,6-sialyltransferase 2)
- VDAC1 (voltage dependent anion channel 1)
- LRPAP1 (LDL receptor related protein associated protein 1)
- P2RX5 (purinergic receptor P2X 5)
- TXNDC9 (thioredoxin domain containing 9)
- SUPV3L1 (Suv3 like RNA helicase)
- FIS1 (fission, mitochondrial 1)
- HSPA8 (heat shock protein family A (Hsp70) member 8)
- YARS2 (tyrosyl-tRNA synthetase 2)
- STARD7 (StAR related lipid transfer domain containing 7)
- PRSS21 (serine protease 21)
- RAB3A (RAB3A, member RAS oncogene family)
